Experiment: NORAD experiment 216
Species: Homo sapiens
Database: LncRNA2Target, expression changes after lncRNA knockdown or overexpression

Genes that go up (407):
KIF20A, RNU1-7P, RNA5SP366, RN7SL423P, CISD2, BTBD6P1, RNA5SP82, PLPP2, GABRQ, GATA3-AS1, C1QTNF9, FTSJ1, RPL22P4, TNS2, MT-TL2, FABP4, OTX1, UPK3BP1, GNG11, CYCSP46, KHDRBS3, AMD1P1, RNA5SP303, PGK1, LPL,
CMBL, MOB1A, LINC00592, PYGO2, PRXL2AP1, KCTD10, PLP2, RN7SL733P, IGFBP5, ARMCX2, PRDX3, CARS1P1, PPIAP48, MIR182, HSFX4, HNRNPA1P20, NDUFV1, KRI1, ENO1, SNRPGP2, MDH2, RNF139, PKM, SLC44A1, TC2N,
CPNE4, RNU4-24P, KRT19, PEG10, PDXP, MIR339, SLC16A1P1, MAT2A, ADGRD1-AS1, RAC1, RUVBL1, BLTP2, RPL15P21, MIR3122, LDHB, SCD, RPS27P16, IKZF1, GEMIN5, NEK2P4, MRPL42, TSPAN17, RNU6-307P, CKAP5, BTBD3,
ZNG1DP, RHOXF2, PRR29, EIF2D, NPM1, LRBA, CA8, RN7SL208P, RNU6-670P, RNF157-AS1, ATOX1, SLC7A2, MLC1, SALRNA1, C7orf57, PSMB4, ESRP2, NDUFA5, PMS2P2, GASK1B-AS1, GSS, CPS1, RNU6-1141P, RAC1P2, LINC02478,
H2AX, RNA5SP425, HADH, MIR6776, PPP1R2P10, PLA2G4A, YRDCP1, NCAPG, FENDRR, OR2T1, RNU2-48P, CYP26B1, RNPS1, RPL10P3, SNAP91, TTC39C, OR9Q2, VWC2L, CBX3, OR1Q1, TCIRG1, TTC3, ALG1L14P, IFNK, MED14,
MIR6895, LINC01678, LINC02310, KIR3DL2, PRDX2, HCG9P5, PLEKHA3P1, LINC00676, MIR4473, MUC5AC, MIR4646, SFR1P1, HSPA8, FAM90A1, PRR19, FIBP, YY1P1, CTPS1, SNORD114-25, TLE3, MTCL3, LILRB2, GCSHP1, SLC12A3, ERF,
CHCHD10, H4C2, GRIA1, RAB6D, FLNC-AS1, GPRIN3, CCNB1IP1, GPRIN1, FKBP1AP1, GLO1, HMGB3P1, SERPINB8P1, POTEA, S100A14, SPTSSA, RN7SL283P, ENOX1, KRT222, RNY3P7, ESD, RNU4-90P, HAR1B, WDR82, BEAN1-AS1, TAPT1-AS1,
RUSC1, LINC00865, LINC01998, NID1, RNU6-1056P, HMGB3P21, OR5BH1P, TTYH3, OR7A10, MBL2, PFN1P10, SF3B3, CCT3, MTCH2, DNMT1, TRIM36-IT1, RSPO2, RN7SKP224, ORC2, ERICH6B, APEH, CBX2, DNAAF2, GTPBP4, RNU2-23P,
CCK, SPINK6, TMEM168, LINC02194, RPL10AP5, GUSBP4, POM121L1P, WDR77, BNIP3P1, NUTF2P6, FH, ALDH3A2, KYAT3, LINC01845, MIR151B, TTLL1, PLPBP, RNU6-577P, RHOT2, CAST, XRCC5, MIR4260, MTND5P1, GNB4, PARP4P3,
MAN2A1, BCAP31P1, DPP3, QARS, MIR7974, PRSS3P4, POLDIP2, RBBP4, CCDC83, SLC9B2, MIR5093, INHA, PTGR3, PGM1, MIR381, SENP3, BCRP8, DDIT4, CCNB1, ENPP7P14, MRPS36P4, RN7SKP158, MIR4768, LINC00313, SLC6A6P1,
RPS27AP16, MTRR, SLC5A9, ATOH1, PSG8, MCM3, LIAT1, PTMA, TOMM20P2, KRT76, RBBP4P4, KCNK18, MPPED2, MIR3121, CA12, TMEM125, RNU6-548P, H4C10P, TUBB8P6, PRUNE1, NES, MIR941-1, GGT7, ATP4B, NDUFAF4P1,
SCARNA23, CCDC25, SNHG1, MIR491, SUPT4H1P1, RSPH6A, IFIT1B, MIR548AN, LYPLAL1, KCNJ15, KCNC2, HSFX1, SLC35C1, NPY1R, RN7SKP269, ATP5F1A, YES1P1, DHRS1, ISOC1, ALDOC, RPS15A, WNT7A, MIR4448, EIF4EP3, RPL7,
TRAPPC2P2, HMGN3P1, PI16, TRBV20OR9-2, CNIH2, RPS26P34, BICDL3P, TPRG1-AS1, RN7SL782P, POLR2H, RNU6-819P, IGLV1-41, SNORA58, MALSU1, RPSAP14, RPS15AP25, CDK5R2, FIS1, HMGN1P38, AMD1P2, MIR324, UQCRHP3, RPL41P5, CNMD, AK2,
CMC2, TOMM20, SCP2, MIR3137, CTU2, SUCLG2, KPNA2, SEPHS1P6, MIR655, RPL36AP6, ANKRD20A2P, RPL21P104, DNAJC27-AS1, MTND3P23, ICE2P2, TUSC3, CDRT15L2, RPL35AP19, MTATP6P18, ANXA11, ZHX1-C8orf76, RNA5SP507, POGK, ADD3, SOWAHC,
RNU1-44P, GREM2, B4GALT1, PRODH, CIMIP6, USP50, CLCN2, PDE3A, ASIC1, RNU7-19P, CNOT7P1, RPS6, RNU2-50P, UMODL1, POLA2, RNA5SP218, FTSJ3, MTND5P25, MCM6, ANKRD10-IT1, TMEM74, RN7SKP174, RSL24D1P1, PSMC1P4, EDNRB,
SRI, C1QBP, AQP5, GAPDHP26, WIPF1, COPS9, IGHE, UQCRQ, MIR937, GAPDHP16, MMP2, CMTM1, ALDH3A1, SLC25A5, H2BP6, VPS51, RNA5SP343, MIR503, FANCD2, APLN, KRT8P38, SDHDP6, EIF4B, MTND3P17, ACTN4,
RTL8C, STPG4, MIR4266, FAM216B, TPTE2P5, SCPEP1, RNU2-36P

Genes that go down (616):
AARS1, ABCA1, ABHD4, ABL2, ABT1P1, ACOXL-AS1, ACRV1, ACTG2, ACTL7A, ACTN3, ADAM18, ADM, ADRA1D, AGAP13P, AGO4, AGR3, ALLC, AMIGO2, ANKRD11, ANKRD20A21P, ANKRD42, ANOS2P, ANXA2, ARF4, ARFGAP3,
ARHGAP42P4, ARHGDIG, ARHGEF10, ARHGEF2, ARID1A, ASCL1, ASCL5, ASPDH, ASTL, ATF2, ATG10, ATP6V1B2, BCL11B, BCYRN1, BHLHE40, BMAL2-AS1, BMERB1, BOD1L1, BOLA2P3, BRD10, BTBD18, C15orf40, C1QBPP1, C2orf15, C2orf66,
C9orf152, CA4, CALHM3, CASC23, CATIP-AS2, CAV1, CCDC154, CCDC160, CCDC172, CCDC89, CCER2, CCN1, CCT4P1, CD200R1L, CDK12, CDK2AP2, CDKN2B, CEACAM16, CEP350, CFAP161, CFAP47, CHAC1, CHRM4, CICP9, CILP,
CIMAP3, CLEC9A, CLIP1, CLLU1, CLSTN2-AS1, CLVS2, CNOT10-AS1, COG7, COL18A1-AS1, COL26A1, COLCA1, CORO2B, COX6CP17, CPA6, CPEB2, CREB5, CROCCP1, CTNND2, CTNS, CTRL, CXCL10, CXCL2, CYCSP40, CYP11B1, DBR1,
DCAF8L2, DCUN1D1, DDAH1, DDC-AS1, DDX53, DEFB118, DEGS2, DLGAP1-AS5, DNAJA4, DNAJB11, DNAJC2, DNAJC3, DPP8, DUSP3, E2F7, EBF4, ECEL1P1, EGFR, EIF1, ELL2P2, ENTREP2, EP300, EPB42, ERBIN, ERP44,
ESPNP, ETV5, EXOC5P1, F9, FAM138E, FAM219A, FAM221B, FAM227A, FAM237B, FAM27D1, FAM3D-AS1, FARSBP1, FDPSP3, FEM1C, FGF2, FGF21, FHIP2A, FLNC, FN1, FOSL1, FOXP1, FTLP17, FUS, GABARAPL1, GABPB1-AS1,
GADD45A, GALK2, GAPDHS, GARIN4, GCLC, GCNT2P1, GGTLC5P, GHSR, GIMAP5, GJA6P, GLP1R, GLS, GLYATL2, GM2AP1, GNAI2P1, GNMT, GOLGA6L5P, GPATCH2L, GPATCH8, GPIHBP1, GPNMB, GPR62, GPRC5A, GRB10, GREM1,
GRIA3, GRIK4, GSK3B, GSTM3P2, GSX1, GTF3AP2, GUSBP9, GYG1P3, GYS2, HBG2, HCAR1, HERC6, HERPUD1, HIGD1AP8, HIVEP2, HMGN1P16, HMGN2P9, HMOX1, HNRNPCL2, HNRNPCP6, HSPA5, HSPA9, HSPB8, HSPE1P28, HTR6,
HYOU1, IBA57, IFIT1, IFIT3, IFITM9P, IFNA1, IFRD1, IGFL3, IGFN1, IGSF11-AS1, IL18R1, IL6, IL7R, IL9R, INO80D, INSL3, ISCA1P4, ITIH2, ITPRIPL2, JAZF1, JMJD1C, KANSL1, KCNJ1, KCTD19, KCTD9P3,
KIAA0319, KIAA1671, KIF1A, KLHL14, KLHL24, KLK15, KRT17, KRT18P48, KRT18P57, KRT8P35, KRTAP3-1, LAMB3, LARS2-AS1, LBH, LCMT1-AS1, LIMCH1, LINC00472, LINC00560, LINC00616, LINC00671, LINC00678, LINC01164, LINC01284, LINC01350, LINC01494,
LINC01507, LINC01554, LINC01615, LINC01632, LINC01649, LINC01686, LINC01756, LINC01942, LINC02065, LINC02130, LINC02146, LINC02284, LINC02287, LINC02291, LINC02319, LINC02346, LINC02390, LINC02487, LINC02503, LINC02531, LINC02539, LLPHP2, LMAN1L, LMOD3, LRRC18,
LRRIQ4, LRRK1, MAGEA4, MAP10, MAP1B, MCEMP1, MCF2, MDGA2, MED13L, METTL21C, MIR125B2, MIR1278, MIR16-1, MIR186, MIR194-2HG, MIR2909, MIR3133, MIR3139, MIR3677, MIR3685, MIR421, MIR4306, MIR4435-2HG, MIR455, MIR4727,
MIR4754, MIR497HG, MIR545, MIR548AQ, MIR548T, MIR554, MIR5684, MIR5689, MIR6075, MIR629, MIR6514, MIR656, MIR6747, MIR6762, MIR6769A, MIR6780B, MIR744, MIR8076, MIR942, MISO1, MLLT10P1, MPDZ, MT1XP1, MTCO3P38, MTHFD2P7,
MTMR7, MTND5P14, MTND5P29, MYH9, MYL12BP3, NAA11, NANOG, NAV2-AS3, NAV3, NDUFA5P2, NDUFB1P1, NDUFB4P12, NDUFV3, NEDD4L, NHERF4, NHLH1, NIBAN1, NORAD, NOTCH2P1, NPIPB4, NPM2, NR1I2, NRBF2P4, NSG2, NT5C2,
NTN4, NUAK1, NUPR2, NUTF2P7, OASL, OPTN, OR10V3P, OR1S1, OR7E100P, OR7E130P, OR8G3, ORAI2, P2RY1, P2RY13, P4HB, PABPC5, PATE3, PCDHA7, PDCD5P1, PDLIM4, PEBP1P3, PHF20L1, PIGB, PLAAT2, PLEKHG1,
PNRC1, POFUT2, PPIAP47, PPIAP88, PPP1R12B, PPP4R4, PRELID3BP10, PRELID3BP7, PRR36, PRRC2C, PRSS1, PRSS33, PSEN1, PSMD8P1, PSPH, PTGES3P3, PTP4A1P4, PTPN14, PUM1, RAB21, RAB44, RAD51, RAD54L2, RASSF1-AS1, RBMX2P1,
RBP3, RBP4, REL-DT, RELN, RFTN1, RFX3, RIMBP2, RIOK3, RN7SKP116, RN7SKP166, RN7SKP213, RN7SKP235, RN7SKP287, RN7SKP4, RN7SL140P, RN7SL250P, RN7SL267P, RN7SL291P, RN7SL305P, RN7SL306P, RN7SL369P, RN7SL561P, RN7SL594P, RN7SL635P, RN7SL678P,
RN7SL78P, RN7SL815P, RN7SL826P, RNA5SP203, RNA5SP363, RNA5SP370, RNA5SP401, RNA5SP440, RNA5SP490, RNA5SP88, RND3, RNF183, RNF24, RNF40, RNU1-115P, RNU1-55P, RNU2-62P, RNU4-22P, RNU4-40P, RNU4-53P, RNU4-54P, RNU4ATAC3P, RNU5E-3P, RNU6-1008P, RNU6-1062P,
RNU6-1077P, RNU6-1095P, RNU6-1174P, RNU6-1255P, RNU6-1310P, RNU6-1312P, RNU6-135P, RNU6-291P, RNU6-460P, RNU6-469P, RNU6-519P, RNU6-583P, RNU6-623P, RNU6-661P, RNU6-727P, RNU6-80P, RNU6-883P, RNU6-908P, RNU6-90P, RNU6-912P, RNU7-26P, RPL12P43, RPL21P134, RPL21P42, RPL23AP46,
RPL30P3, RPL31P12, RPL34P19, RPL37P18, RPL5P2, RPL7AP23, RPL7P45, RPP38, RPS12P18, RPS15AP12, RPS20P20, RPS3AP41, RPSAP27, RPSAP33, RPSAP38, RSBN1, RUNX1, SAG, SASH1, SATB1-AS1, SCAANT1, SEC23A, SEC63, SEC63P1, SELP,
SEPTIN4-AS1, SERPINE1, SGCZ, SIM1, SIPA1L2, SLAMF8, SLC12A6, SLC22A9, SLC26A2, SLC26A7, SLC38A2, SLC39A14, SLC7A11, SLC7A11-AS1, SLC9C1, SLX1A, SMAD7, SNORA15, SNORA63D, SNORD114-5, SNRPCP1, SNRPGP3, SNX15, SNX18P23, SOX9,
SP5, SPA17P1, SPATA9, SPDYA, SPDYE10, SPDYE21, SPG11, SPINT4, SPP1, SRP14, SRSF9P1, STC2, STPG2-AS1, SULT6B1, SUMO2P16, SURF4, SYF2P2, SYNE2, SYNPR, SYT10, SYT16, SYT8, SZRD1, TAGLN, TAS2R7,
TAT-AS1, TBC1D20, TCAF2P1, TCF21, TENM2, TENT2, TERC, TEX53, TGM3, THBS1, THSD1, TIMCCP1, TJP1, TJP2, TLCD2, TM4SF4, TMA16P2, TMEM116, TMEM246-AS1, TMPRSS11A, TMPRSS11E, TNPO1, TNRC6B, TOMM20L, TOR1AIP2,
TPM1, TPT1P12, TPTE2-AS1, TRAPPC5, TRAPPC6B, TRAV30, TRDN, TRIM16L, TRIM25, TRIO, TRMT9B, TTC9B, TUBA3C, TUFT1, TXNRD1, UBC, UBXN7, UGT1A6, UGT1A7, UNGP3, USP47, VN1R3, VSIG2, VSTM2L, WARS1,
WEE2, WHAMM, WNK1, WTAPP1, ZBTB34, ZBTB43, ZC3HAV1, ZCCHC8, ZNF142, ZNF217, ZNF292, ZNF431, ZNF460, ZNF473, ZNF592, ZPR1P1
